# SIGMAR1

Organism: Homo sapiens
Source: CM4AI KOLF21J CRISPRi Gene Perturbation Atlas, Harmonizome

Up-regulated genes (254):
SSR4, SIM1, ANXA13, ITGBL1, EXOSC8, GPR61, HTR6, SLC15A4, ATOH1, HBM, RIIAD1, CADM3, TBC1D21, KLHDC8A, ERAP2, TMEM233, LGR5, DNASE2B, DOK1, CT55, ZSCAN22, KIF5A, AMY1A, GRM6, ABCG4,
EYA1, TRIM22, MFF, GYS2, HGS, CACNA1D, C5orf15, DEFB134, SLC45A4, AQP4, SNTN, RDH13, GLP2R, CTRL, BIN2, NOTCH2NLB, OR2AG2, DOCK8, OR6J1, PPIL3, SLC43A2, GALP, SPAG1, DNAAF6, SFRP5,
MYO16, WDFY4, NEURL4, FOXC1, TENT5D, SYCE3, CCDC42, MUC3A, TMEM191B, POLR3H, DCAF4L1, C22orf31, OR6B1, IL33, MYL6, THEM5, PRPH, GBP4, RAB11A, BECN1, ESX1, GDF10, DMP1, SYNGR4, SAMD11,
TAFA3, CATSPERT, TPTE2, SPOCK2, GNLY, VEGFA, CLXN, OR51I2, FAM240A, LGSN, ZNF549, DPEP2, OR56B1, SERPINA11, HSD3B7, GID8, FAM178B, MDH1, NUGGC, SPRY2, ABCC9, ANKRD30B, SPATA46, USH1G, ARHGEF33,
TEX12, FST, FIMP1, DND1, CAGE1, WNT16, BMS1, PNLDC1, NPPC, TWIST1, LCN1, IGFBP7, OR51A7, MCHR1, ANXA10, ALDH3B1, PIM2, SLC25A34, LRRD1, SMIM35, RIMBP3C, PARD3, H2AJ, C17orf107, HUS1B,
H3-7, MRPS28, MTERF1, VXN, C16orf78, H2BK1, CRYGB, NKX6-2, CDH6, CCN5, SLX1B, LMX1A, GAD1, FAM107A, FOXA2, MRLN, PLVAP, MARCOL, NCK2, MLANA, FOXL2NB, MORC3, ACKR2, OR1R1, CLCNKB,
PI4KA, ZNF273, OR10A4, ARSI, TNFSF15, LOXL4, RAB44, ASCL1, PDE6A, PRDM13, BMP3, NTN5, SLC26A9, SFPQ, ANKRD63, TGFB3, P2RX2, GFI1B, LRG1, CDHR5, NPR3, WNT8B, OPRK1, CA6, ETS1,
C19orf67, C12orf71, UBA7, FAM90A1, ZCCHC17, GJB2, JAML, TCAF2, PECAM1, TGM6, SERPIND1, PGA5, DUXA, RASA4, GPHA2, PTGIR, GDNF, HMGB4, ARHGEF16, TRIM50, H2BC13, CLEC12A, TMEM86A, TNFRSF9, SCML2,
LYL1, ALOXE3, TMEM88, GATA4, SAR1A, CELF6, TAS2R1, CFP, CSTF3, AKNAD1, GBA1, ARHGAP4, PRM1, GMFG, MAGIX, UBXN10, NLRP8, LDLRAD2, CCDC152, SRD5A2, ADAM29, PRSS22, HIGD2B, HNRNPA2B1, CXCL5,
CDKL2, TNFRSF10C, WDR88, CAMP, FAM9B, HOGA1, PLAAT4, SLC34A1, TM4SF19, RNASEL, SLC30A2, PANK2, CELF2, LIN52, C2orf78, SYT5, COL6A5, ZEB2, PTGS2, RGL4, LIN28B, COX7A1, NAA35, SRL, UQCRQ,
CDX2, NANOS2, ANKRD33, TAFA2
